BRD-K36740062_GSK-1070916_A549_24_h_0.37_um
Homo sapiens, Harmonizome dataset LINCS L1000 CMAP Signatures of Differentially Expressed Genes for Small Molecules

Set type: small molecule perturbation
Association: gene-small molecule associations by differential expression of gene following small molecule perturbation
Measurement: gene expression by L1000 assay

Increased expression (42):
- AKR1C1 (aldo-keto reductase family 1 member C1)
- NPEPL1 (aminopeptidase like 1)
- AKR1C3 (aldo-keto reductase family 1 member C3)
- AKR1C2 (aldo-keto reductase family 1 member C2)
- ABCC3 (ATP binding cassette subfamily C member 3)
- ZMAT3 (zinc finger matrin-type 3)
- CLU (clusterin)
- FBN2 (fibrillin 2)
- PPP1R3C (protein phosphatase 1 regulatory subunit 3C)
- CPE (carboxypeptidase E)
- TP53I3 (tumor protein p53 inducible protein 3)
- SESN1 (sestrin 1)
- FAS (Fas cell surface death receptor)
- IER5 (immediate early response 5)
- PLXNB2 (plexin B2)
- BTG2 (BTG anti-proliferation factor 2)
- TNFRSF10B (TNF receptor superfamily member 10b)
- CA12 (carbonic anhydrase 12)
- GSDME (gasdermin E)
- TRIM22 (tripartite motif containing 22)
- BAX (BCL2 associated X, apoptosis regulator)
- PON2 (paraoxonase 2)
- DUSP6 (dual specificity phosphatase 6)
- PSMB8 (proteasome 20S subunit beta 8)
- HSPA6 (heat shock protein family A (Hsp70) member 6)
- CDKN1A (cyclin dependent kinase inhibitor 1A)
- CA2 (carbonic anhydrase 2)
- DDB2 (damage specific DNA binding protein 2)
- COL4A5 (collagen type IV alpha 5 chain)
- CD24 (CD24 molecule)
- SLC38A1 (solute carrier family 38 member 1)
- PERP (p53 apoptosis effector related to PMP22)
- CHST15 (carbohydrate sulfotransferase 15)
- CSTA (cystatin A)
- CD44 (CD44 molecule (IN blood group))
- RFX5 (regulatory factor X5)
- TAP1 (transporter 1, ATP binding cassette subfamily B member)
- GADD45A (growth arrest and DNA damage inducible alpha)
- MYOF (myoferlin)
- BTG1 (BTG anti-proliferation factor 1)
- COL4A6 (collagen type IV alpha 6 chain)
- SULT1C2 (sulfotransferase family 1C member 2)

Decreased expression (15):
- 1060P11.3
- ADH1B (alcohol dehydrogenase 1B (class I), beta polypeptide)
- ASPN (asporin)
- CCK (cholecystokinin)
- CTNNAL1 (catenin alpha like 1)
- CXCL14 (C-X-C motif chemokine ligand 14)
- FMO2 (flavin containing dimethylaniline monoxygenase 2)
- LPL (lipoprotein lipase)
- MAGEB2 (MAGE family member B2)
- MARCKSL1 (MARCKS like 1)
- NR2F2 (nuclear receptor subfamily 2 group F member 2)
- PODXL (podocalyxin like)
- RBP1 (retinol binding protein 1)
- TNS1 (tensin 1)
- USP1 (ubiquitin specific peptidase 1)
